Organism: Homo sapiens
Source: Enrichr library LINCS L1000 Chem Pert
Set type: genes differentially expressed after treatment with a drug or compound
Resource: https://clue.io/

Up-regulated or higher (27):
ABI2 ARHGEF4 ATXN1 CACNA1I CBX8 CCKAR CENPQ CRBN CYLD CYP2E1 DUSP7 GOLGA2 HSPA13 IGHMBP2 ITM2B JAG1 KCNA2 KCNQ2 L1CAM LAMB4 LHCGR NRG1 OGT PGAM1 PGGT1B
SLC3A2 TMT1A

Down-regulated or lower (20):
ASS1 ATP5PO CCL4 CENPS CGRRF1 CHD3 CHPF2 CIZ1 CLSTN3 CLTA CSNK1A1 DNAJA2 FBXL6 HBB KANSL1L SCCPDH SPDL1 WASHC3 WIPF2 ZNF451

Gene list: CPC006 MCF7 24H-BRD-K61053657-80.0
